ZRSR2  Bone Marrow knockdown GSE63816
Homo sapiens, Enrichr library RNA-Seq Disease Gene and Drug Signatures from GEO

Study: GSE63816
Set type: genes differentially expressed between conditions of a GEO RNA-seq study
Resource: http://www.ncbi.nlm.nih.gov/geo/

Up-regulated or higher (498):
RPS6KA1, PTMA, ARIH2, CLEC11A, PRKDC, RPL11, HBA1, CSF2RB, UBB, ATP5F1C, EIF3I, CAP1, EBNA1BP2, SPTBN2, MT-ND2, MCM3, HNRNPA2B1, ATP5F1B, ARHGAP4, ACTR2, KCNK6, HS6ST1, CFL1, MAPK12, TIMP1,
AHCTF1, EIF4A1, TRIM8, RAB1B, MLF2, ALAS1, C1QBP, USP24, KDM4A, SPN, MT-ND6, PRKCB, HSPA1B, UQCRH, COLGALT1, DYNC1LI2, TMSB4X, RBM14, RPLP1, PTBP1, IRAK1, MT-ATP6, CDC42SE1, MAP4K4, VASP,
HSPA4, COX6B1, RPS19, COX6C, TUBA1B, SSB, GSTP1, ATP5MC3, SRSF7, TYROBP, GPX1, DNAJC6, M6PR, RPS21, UROD, SPINT2, TUBB4B, SOD1, LSG1, SRSF10, EIF5, TTC7B, WDR1, ACTR3, SLC2A1,
RPL35, PTGS1, SRM, TMEM259, CERS2, SLC25A37, CCT8, CD34, NUCB1, ARRB2, GAPDH, APOE, GATA2, COL18A1, EGFL7, LCP1, PUF60, HNRNPR, ATP2A3, WASH5P, UBAP2L, MT-CYB, PITRM1, TIMP3, CELF2,
ARPC3, MGAT4B, RPL18, SMARCA4, TNIK, BRD2, ACTG1, GSE1, RBM42, RBM17, ATP5F1A, MT-CO1, TRIM28, SNRNP70, CMIP, FKBP8, CDK4, HSPA1A, HBA2, CD74, PIM1, TLN1, NOMO1, TRA2B, SLC22A23,
HNRNPF, HBG2, CDC20, HSP90AB1, RAF1, STARD7, CCT6A, IFITM3, HNRNPAB, GADD45A, PTPRF, ITGA2B, EMC1, GATAD2A, MAT2A, CLCN7, B4GALT5, HDGF, DKC1, CSNK2B, NEO1, OAZ1, HLA-DRB1, HSPA8, EIF3B,
VSIR, HLA-DRA, PNP, GNAI2, HSP90AA1, SKP1, DDX24, ANP32A, RPLP2, MT-ND1, SRP14, SUB1, U2AF2, PPIA, FAM107B, PSMD8, POLR2A, RPL37A, PLXNA1, HNRNPM, EIF3C, PKM, SYNJ2, PPRC1, ASMTL,
HSPD1, ST3GAL2, FERMT3, ABCC5, PTPN11, PAPOLA, AKIRIN1, EIF4G1, BMP6, P4HB, EEF1D, KPNB1, RBM38, TUBB2B, CALM3, ZMIZ1, RPSA, SRSF2, HNRNPUL1, ARHGDIA, TUBA1C, PRPF8, HLA-B, LONP1, MAPRE1,
ATP6V0B, TCP1, ALDOA, TUFM, NUP210, NOC2L, BOP1, SLC25A39, SLC1A5, SLC29A1, CALR, PPP1CA, ENO1, ATF7IP2, PSMA1, SLC43A3, COX7C, BHLHE40, RBM3, ATP5F1E, TFRC, LAMP1, SNRNP200, EIF3K, ACTB,
HLA-C, MCM4, TRIB3, PDIA3, TMEM164, POFUT1, CYBA, TIMM50, RUVBL2, CHD4, MATR3, CD44, ATP13A2, ELOVL1, CLIC1, SH3BGRL3, CKB, KMT2B, PHB1, PTPN7, AKT1, LGALS3BP, PIM2, C19orf48P, NDUFA13,
XRCC5, HK1, TAGLN2, RPS16, INPPL1, DMTN, CLTC, BST2, TMC6, NDUFB9, NFE2L1, VDAC1, RPL27A, PSMA7, FTH1, RAVER1, GOT1, GABRE, RPL8, ZYX, COX5B, PTPN6, PSMD2, DHFR, ICAM5,
YWHAB, ARPC1B, PSAP, PLCB2, SF3B2, SFPQ, CTSC, PEBP1, MFN2, TSPAN14, RCC2, CCND3, CD24, BAG6, UBA52, SRSF1, COTL1, STIP1, GHITM, ACTN4, RPL28, NOLC1, UBE2S, TUBB, MDH2,
LYN, NUDT4, WDR73, SERF2, AIF1, MAZ, TMBIM1, RPL18A, SERPINH1, TMBIM6, NPEPPS, NUCLEOLIN, LARP1, RABL6, ODC1, RPS11, CTSA, YWHAG, RPL14, PPP6R1, GPI, PA2G4, AP2B1, FLNA, ATP6AP1,
RPS5, OTOF, PPIF, DDX5, DNAJA1, HNRNPD, ST13, TRAP1, CLUH, CCT5, HNRNPC, MYC, MYBBP1A, CCT7, LAPTM5, ECE1, PABPC1, SNX3, CD68, CBFA2T3, VARS1, SLC7A5, FXYD5, TPX2, DHX9,
SOS1, RPS10, BCL2L1, SUGP2, STOM, NOP56, PSMG1, AP2M1, HBB, GPX4, SLC25A6, HNRNPL, ARF3, SRSF3, MYL6, DPP7, CCT3, EIF5B, LYL1, LDHA, NUDC, SQSTM1, ANXA11, CYC1, MTATP6P1,
ADAM10, HNRNPA3, ZNF207, RPL19, ITGA5, TGFB1, FURIN, ATP1A1, MACROH2A1, ACO2, PRMT1, GALNT10, HNRNPK, EIF4G2, YWHAQ, ENG, HDAC7, G6PD, RPS15, PIEZO1, ICAM1, DDOST, NUMA1, CAVIN1, DHCR24,
CAPZB, BANF1, NDUFV1, SUPT16H, MLC1, TBCB, PRDX1, FUS, COX5A, BCAP31, ABHD2, JUND, XRCC6, HLA-DPA1, HSPH1, MRPL4, YIF1B, GMPR, OAT, USF2, TOMM40, COX4I1, ANXA1, ECHS1, PDCD11,
RAN, CSK, SSBP3, HSPE1, PTGES3, EIF5A, CORO1A, POLR2E, CDC37, EMP3, RPL6, CSE1L, TALDO1, H2AC6, TPI1, KIF21B, ZNF592, MT-ND5, AQP3, BSG, PSMB4, PABPC4, PRRC2A, LY6E, LRPPRC,
UBA2, ILF3, SEMA7A, KEL, MAPKAPK3, ADAMTS14, GTPBP4, PARP1, ZNF385A, RPS17, CAPNS1, ADAR, PGK1, HSPA9, UQCRC1, LDB1, KHSRP, ST6GAL1, AK2, PGAM1, CPSF1, PPP1CB, MYBL2, LENG8, IFITM1,
NBEAL2, CHCHD2, SRRT, PFN1, RPL41, SLC20A1, SERBP1, STXBP5, SSRP1, SON, DDB1, DIAPH1, LCP2, ACADVL, MSN, CAPN1, HNRNPU, YBX1, MT-CO3, NME2, SACK1A, MYH9, ANXA2

Down-regulated or lower (495):
ACAD11, ACADM, ACAP1, ACLY, ACP3, ACSL1, ACSL3, ACSM3, ACSS1, ACSS2, ACTL6A, ADD2, ADD3, AFF2, AGAP1, AHNAK, AIDA, AKR1A1, AKR1C1, AKR1C2, AKR1C3, ALDH1A1, ANAPC16, ANGPT2, ANP32E,
ANXA3, AP1B1, APOC1, ARCN1, ARFGAP3, ARHGDIB, ARHGEF6, ARL6IP1, ARMH1, ARPP19, ASH2L, ASNS, ASPM, ATF4, ATM, ATP11B, ATP2B4, ATP2C1, ATXN2L, BABAM1, BCAT1, BLTP3A, BLVRA, BMP2K, BRWD1,
BSDC1, BTK, BTRC, CA1, CA2, CALM2, CALU, CANX, CASP3, CBX5, CCAR1, CCNG1, CCNI, CCNL2, CCPG1, CD109, CD4, CD52, CD55, CD93, CDC42SE2, CDK19, CEP152, CEP70, CFH,
CGGBP1, CHAC1, CHD5, CHP1, CKAP5, CLINT1, CLNS1A, CMPK1, CNBP, CNRIP1, COLGALT2, COPA, COPB1, COPB2, COPG1, CPA3, CPPED1, CR1, CRTAP, CSDE1, CTH, CTNNBL1, CTPS2, CTSH, CUL7,
DAP3, DCUN1D1, DDIT4, DDX17, DDX6, DECR1, DEK, DENND10, DENND3, DNAJC10, DNHD1, DOCK11, DRAM2, DYNC1H1, EDEM1, EDEM3, EEF1G, EEF2, EIF1, EIF2AK1, EIF2S2, EIF2S3, EIF3A, EIF3D, EIF3E,
EIF3L, EIF4A2, ELOVL5, EPB41L2, EPS15, ERAP1, ERG, ERO1A, ESD, ETS2, FADS1, FADS2, FAM117A, FAM178B, FAM89A, FAM8A1, FAR1, FASN, FCGR2A, FDFT1, FDPS, FES, FLOT2, FNBP1, GAB2,
GABBR1, GATD3, GDI2, GGA1, GLUL, GMFG, GOLGB1, GOLPH3L, GOLT1B, GORASP2, GOT2, GPBP1L1, GRAP2, GYPA, H1-0, H3-3B, H6PD, HBS1L, HDC, HDLBP, HERC2P2, HERC2P3, HERPUD1, HES1, HES6,
HINT1, HLA-E, HMGB1, HMGB2, HMGCS1, HMGN1, HMGN2, HMMR, HNRNPA1, HNRNPH1, HNRNPH3, HP1BP3, HPGD, HSD17B11, HSD17B12, HSP90B1, HSPA5, HSPG2, HUWE1, HYOU1, IBTK, IDH1, IDH2, IL2RG, ILF2,
IMPDH2, IQGAP1, IRAK3, IRF2BP2, ITGA4, ITGB1, ITPRID2, JUP, KCTD10, KCTD15, KCTD20, KDELR2, KDM1A, KDM1B, KDM5B, KHNYN, KIF13A, KIF1C, KIFAP3, KIT, KLHL24, KMT2A, LAMP2, LAPTM4B, LARS1,
LBR, LDLRAD3, LEPR, LETMD1, LGALS1, LMAN1, LMBR1L, LMBRD2, LMNB1, LSS, LTA4H, LUC7L3, LYPLA1, MACF1, MAN2A2, MAP2K1, MAPK14, MAVS, MBNL1, MBNL2, MCFD2, MCM3AP, MCMBP, MED13L, MIB1,
MKI67, MLEC, MS4A3, MT-CO2, MT-ND4, MT-ND4L, MTDH, MTHFD2, MTRNR2L1, MTRNR2L12, MTRNR2L8, MTSS1, MYB, MYO16, MYO1D, MYO1G, NADK2, NCBP2, NCF4, NIPSNAP3A, NKTR, NMU, NNT, NPM1, NSD2,
NSD3, NTRK1, NUCB2, NUCKS1, OGT, OLA1, OPA1, OSBP, OSTC, P2RX1, PAIP2, PAXBP1, PCED1A, PCF11, PCK2, PCLAF, PCM1, PCSK9, PDIA6, PDZD8, PEAK1, PECAM1, PFDN5, PGD, PGM3,
PHB2, PHF6, PHGDH, PICALM, PIKFYVE, PJA2, PKLR, PLXND1, PNISR, POLR1D, PPIB, PPP2R2D, PRG2, PRRC1, PSAT1, PSIP1, PTAR1, PTBP3, PTPRE, PTTG1, PTTG1IP, PYGL, QKI, RAB14, RAB1A,
RAB31, RAB37, RAB6A, RAB6B, RACK1, RAD21, RBBP7, RBMX, RBPJ, RCOR1, RHAG, RNF130, RNF213, RNF24, ROBO2, RP11-844P9, RPL10A, RPL12, RPL13A, RPL15, RPL17, RPL24, RPL3, RPL30, RPL34,
RPL36A, RPL37, RPL39, RPL4, RPL5, RPL7, RPL9P8, RPLP0, RPN2, RPS18, RPS25, RPS29, RPS3, RPS3A, RPS4X, RPS4Y1, RPS6, RPS6KA3, RPS8, RPS9, RRBP1, RREB1, RSL24D1, RTN3, RUSF1,
S100A6, S100P, SAE1, SARS1, SCD, SDCBP, SEC23B, SEC24D, SEC31A, SEC61A1, SEC63, SEL1L, SEL1L3, SERINC3, SERP1, SERPINB1, SERPINB6, SERPINF1, SESN3, SHMT2, SKIC3, SLC25A3, SLC31A1, SLC38A2, SLC40A1,
SLC44A2, SLC7A11, SMAP2, SMARCA2, SMC4, SND1, SNHG32, SNX5, SOX4, SP1, SPCS2, SPCS3, SPIN4, SREBF2, SRP68, SRP72, SRPRA, SRRM1, SRSF11, SSR1, SSR2, SSR3, STAT3, STK26, STT3A,
STT3B, SULT1A4, SUPT20H, SYPL1, TAB2, TAB3, TADA3, TAF1D, TANC1, TARBP1, TBC1D5, TBL1XR1, TCEA1, TESPA1, TFR2, TGFBRAP1, TGM2, THOC2, TIE1, TKT, TM6SF1, TMED10, TMEM123, TMEM14C, TMEM59,
TNFSF10, TOMM20, TOP2A, TOP2B, TP53INP1, TPD52, TPT1, TRAM1, TRIB2, TTC17, TTC3, TXLNGY, TXNDC5, TXNIP, UBE2J1, UBR4, UBXN7, UFL1, UGGT1, USO1, USP44, UTRN, VAT1, VEGFA, VIM,
VPS13C, WARS1, WASF2, WDR48, WRN, XBP1, XPO5, XPOT, YARS1, YBX2, YWHAZ, ZDHHC2, ZFC3H1, ZFP36L2, ZKSCAN8, ZNF100, ZNF318, ZNF609, ZNF701, ZPR1
